Organism: Rattus norvegicus
Source: Enrichr library DrugMatrix
Set type: genes differentially expressed in rat or human cells and tissues after a compound
Resource: https://ntp.niehs.nih.gov/drugmatrix/

Up-regulated or higher (302):
Acaa1b, Acaa2, Acp2, Acsm2, Acyp1, Adi1, Adora3, Adprs, Auh, Ahdc1, Aif1, Akr1b1, Akr7a3, Amacr, Ammecr1l, Ankmy2, Ankrd10, Ankrd13c, Anxa1, Ap2m1, Apoa1, Araf, Arf4, Arl2bp, Atp5f1d,
Atp5mc3, Atp5pb, Atp6ap2, Atp6v1f, Baz1b, Bbs2, Bckdhb, Bri3, Btbd1, C1qbp, C5h1orf210, Calm2, Calm3, Canx, Ccl6, Cd48, Cd63, Cdc42, Cdk1, Cdkn2c, Cdo1, Cdv3l1, Ces1c, Churc1, Cisd1,
Clns1a, Clp1, Cmpk1, Cnot7, Col4a1, Comt, Cops4, Cox14, Cox7a2l, Cp, Crym, Csde1, Cstb, Ctsf, Cul3, Cxhxorf38, Cxxc5, Cyb5b, Dao, Dcn, Dhrs11, Dhtkd1, Dlat, Dnaja2, Dnpep,
Dusp7, Echs1, Eln, Emc10, Enpep, Ephx2, Eps8, Ermp1, Ethe1, Fads1, Fam149b1, Farsb, Fbln5, Fcgrt, Fmc1, Fth1, Fuom, G3bp2, Gclm, Gdi2, Glod5, Glyatl2, Golga7, Gpx3, Gpx8,
Grpel1, Gsr, Gsta2, Gstm1, Gstp1, Hao2, Hbp1, Hibadh, Hmgb2, Hp1bp3, Hprt1, Hspe1, Id4, Immt, Inmt, Ipo7, Itm2c, Itpa, Ivns1abp, Kgd4, Kifc1, Kmt2b, Laptm4b, Ldha, LOC103690178,
Loxl1, Lsm5, Ltbp4, Lypla2, Macroh2a1, Maf, Marchf6, Marcks, Mat2b, Mccc1, Mdh2, Mgp, Micos10, Mpc1, Mpnd, Mrfap1, Mrpl28, Mrpl43, Mrps12, Mrps30, Mrps7, Mtarc2, Myadm, Nae1, Naxe,
Ndufa5, Ndufb11, Ndufb5, Ndufb8, Ndufs7, Nedd8, Nek7, Nfe2l2, Nid2, Nlgn2, Nme2, Npc2, Npm1, Pabir1, Pacc1, Palm2akap2, Pals1, Paxx, Pck1, Pcolce, Pdia3, Pecr, Pfdn5, Pgam1, Phb2,
Plin3, Plpbp, Plpp3, Pnpla2, Pnrc1, Pnrc2, Pole4, Polr2g, Popdc2, Ppa1, Ppp1cb, Ppp1cc, Ppp1r1a, Prdx1, Psma4, Psma6, Psmd6, Psme1, Pttg1ip, Pum2, Rab11a, Rack1, Ralb, Ranbp1, Rap1gap,
Rarres2, Rbck1, Rbis, Rbm39, Rbp1, RGD1561181, RGD1564906, RGD1565157, RGD1565889, Rheb, Rhoc, Rnf10, Rnf128, Rnf181, Rnf19a, Rpl23, Rpl39, Rpp14, Rps10, Rps19, Rps20, Rpsa, Rtl8a, S100a16, Sar1b,
Sccpdh, Sdcbp, Sec22b, Selenof, Sephs2, Serbp1, Sft2d1, Shmt2, Slc22a12, Slc22a19, Slc25a30, Slc25a45, Slc29a3, Slc31a2, Slc35b3, Slc7a12, Slco1a1, Smad5, Smc3, Smurf2, Snrnp27, Snrpel1, Snx3, Sod1, Sostdc1,
Sparc, Srsf5, Ssna1, Ssr2, St3gal6, Stradb, Stt3b, Sub1, Dst, Swi5, Taf4, Tagln, Tbca, Tceal9, Thada, Thap3, Thap4, Timm23, Tjp1, Tmed7, Tmed9, Tmem14c, Tmem256, Tmem50a, Tnc,
Tpd52l2, Tpm4, Tpp1, Tram1, Trappc2, Trir, Tsen34, Tspan12, Tspan3, Tspan8, Tuba1b, Txn1, Uba2, Ubl3, Unc50, Upb1, Uqcrc2, Urod, Usp5, Vps29, Wbp2, Wls, Yipf5, Zfand6, Zfp36l1,
Zfp36l2, Zfp746

Down-regulated or lower (298):
Acat1, Pkig, Phldb1, Atp5mf, Park7, Arpin, Lyz2, Rps11, Zfx, Septin2, Faap24, Cox7b, Cyp4a8, Grhpr, Bex3, Polr2c, Ppp2cb, Bckdk, Taldo1, Abhd17c, Psmb3, Tprg1l, Pts, Rps17, LOC690109,
Plcg1, Igfbp5, Khk, Rida, Parp16, Atp5mc2, Ezr, Anapc2, Ncln, Gc, Hadhb, Apoo, Cyp2e1, Glb1, Fxyd2, Tmlhe, Rab11fip5, Wdr1, Pdia5, Aadat, Eef1g, Coa5, Dpp4, Gatm, Hmga2,
Xpo1, Puf60, Cyb5a, Hadh, Bnip3l, Gstt3, Tln1, Sdhb, Pcca, Rtcb, Lamtor4, Septin4, Rpl12, Acss2, Ndufb7, Dusp2, Apoe, Baat, Wfdc2, Serp1, Tacr1, Tst, Clpp, Slc6a18, Glul,
Dcxr, Slc22a2, Cbs, Fahd2a, Lrpap1, Hnmt, Ccn2, Ybx1, Chpt1, Iah1, Fam20c, Abhd14a, Samm50, Sumo3, Acly, Vdac3, Rab17, Acsl4, Ciao2a, Acadl, Hsd11b2, Sult1c2a, Slc19a1, Acy1, Gabarap,
Fcgr3a, Eef1b2, Sypl1, Rhcg, Plau, Map4k3, Lamp1, Plac8, Anpep, Cnpy3, Hnrnpk, Sdhd, Furin, Bach1, Rab29, Cryab, Scoc, RT1-Da, Atp5f1c, Rsrc2, Slc3a1, Trak2, Acox1, Tollip, Folr1,
Ddx39a, Tomm20, Cd74, Ugdh, Gal, Atp5mc1, Cxcl12, Rps3a, Oplah, Tsc22d1, Pgrmc1, Atp5f1a, Cpt1a, Ywhag, Rbbp7, Tpcn1, Gclc, Cox5a, Nptxr, Pth2r, Tmem38a, Eif3g, Ctsh, Pxmp4, Selenop,
Rnaset2, Stmn1, Calb1, Pgap6, Cct2, Amfr, Alas2, Rps6, Eif2s1, Sertad1, Sgta, Dus1l, Pah, Slc25a3, Cmtr1, Spp2, Slc30a9, Pdzd11, Acta2, Tff3, Pacsin2, Hspa8, Slco1a8, Pmpca, Msrb1,
Fam111a, Mbd3, Mrps35, Fam120a, Rnpep, Pitpnb, Uqcrh, Etfb, Slc37a4, Pcsk7, Atp6v0e2, Rpl32, Crat, Galm, Slc9a3, Egf, Slpi, Manbal, LOC302085, Kdelr1, Psat1, Fbp1, Nisch, Rps8, Pyroxd2,
Psmd2, Ptgds, Rpl10, Bud31, Hspa5, Mrps25, Cpq, Uso1, Rpl29, Prxl2b, Brox, Tmem126a, Setd3, Ypel3, Nit1, PTHR1, Rps15, Slc6a8, Fbxw5, Dusp11, Prr13, Hsbp1, Mag, Wdr83os, Timm13,
Gldc, Vkorc1, Banf1, Cltrn, Minpp1, Ywhah, Ggh, Abhd14b, Umod, Akr1a1, Clta, Tnfsf12, Coprs, Nit2, Dapk1, Eif4a1, Hnrnpm, Rbm8a, Prph, Odc1, Perp, Fuca1, Kmo, Prelid1, Tmem183a,
Cryz, Id2, Slc22a18, Cotl1, Inhbe, Eci3, Mgst1, Nop53, Cpeb4, Stmp1, Cfl1, Mpp1, Jup, Anapc11, Cyp4f6, Aspa, G6pc1, Dusp3, Copz1, Htra1, Mif, C13h1orf115, Lsm14a, Suds3, Atp5po,
Ldhb, Rin2, Kcna2, Nnt, Atic, Haao, Hcfc1r1, Nrep, Vps4a, Espn, Nudt4, Lactb2, Lgals8, Kiaa1191, Emc3, Acadvl, Serf2, Pklr, Map2k5, Btf3, Bsg, Mtss1, Calml4

Gene set: Sulindac-23 mg/kg in Corn Oil-Rat-Kidney-1d
